Organism: Homo sapiens
Source: Enrichr library HDSigDB Human 2021
Set type: gene signatures collected for Huntington's disease research
Resource: https://www.hdinhd.org/

Genes (21):
ADORA2A, ANO6, BOK, C2CD4A, C2CD4B, CBLL1, CBLL2, CLMN, DGKH, FRRS1, GCGR, HAND2, HEY1, KCNN3, MEIS1, MEST, NPPC, NYAP2, PDE3A, RAD51, RHOB

Gene list: Genes Down-Regulated In Expression In PC12 Cells With AR112Q Upon Ligand Stimulation GSE50383
Study: GSE50383
